# sulfaphenazole-1794

Organism: Homo sapiens
Source: Harmonizome dataset CMAP Signatures of Differentially Expressed Genes for Small Molecules
Set type: small molecule perturbation
Association: gene-small molecule associations by differential expression of gene following small molecule perturbation
Measurement: gene expression by microarray

Increased expression (99):
CYB561, ZDHHC17, KIAA1549L, ATP7A, NPEPL1, HOXB9, ENO1, GABRB2, CHIC2, C1QTNF1, PIK3R1, RPS3, CNOT4, KMT2A, MED6, NPM3, GABPA, SPHK2, SFTPB, PLCB3, CNNM2, OSBPL2, KLHL3, TEX261, PLXND1,
LYPD3, GON4L, APP, KIFC1, IL1RAP, RDH11, TSPAN8, C1orf35, ZNF770, CRTC1, AAAS, PICALM, PPFIBP1, MAPKAPK5-AS1, ARHGAP10, SIRT7, ATP5F1C, DBNDD1, ZNF84, IRAK4, IQCK, ESR1, RBL2, ZFTRAF1, PEX1,
TRA2B, DCUN1D4, TBC1D4, LRRFIP1, LRP6, USF2, QTMAN, RPL23, HMOX2, ACTG1, UTRN, EVPL, HMGB1, ZFP36L1, RARS1, NR2C1, ZBTB44, H1-0, CCP110, BTRC, ARHGEF12, TPT1, FCER1G, NR1H3, PRR5,
MAGEA6, H2AX, OCRL, ZNF215, PTPRR, SMC1A, BAG4, POMT2, SCN10A, COX6B1, CXCL8, CHD1L, PCDH1, SUB1, RAB1A, TRAFD1, CACNG4, HSPD1, SRSF1, UBOX5, HOMER3, NSD2, TNFRSF25, PLD2

Decreased expression (98):
- DDX60 (DExD/H-box helicase 60)
- METTL25B (methyltransferase like 25B)
- MAP3K6 (mitogen-activated protein kinase kinase kinase 6)
- ITGB2 (integrin subunit beta 2)
- RPS6KA4 (ribosomal protein S6 kinase A4)
- JUNB (JunB proto-oncogene, AP-1 transcription factor subunit)
- MTERF1 (mitochondrial transcription termination factor 1)
- STEEP1 (STING1 ER exit protein 1)
- RNF25 (ring finger protein 25)
- AHDC1 (AT-hook DNA binding motif containing 1)
- SUGP1 (SURP and G-patch domain containing 1)
- PLEKHM2 (pleckstrin homology and RUN domain containing M2)
- PPBP (pro-platelet basic protein)
- BCCIP (BRCA2 and CDKN1A interacting protein)
- RCAN3 (regulator of calcineurin 3)
- ZBTB10 (zinc finger and BTB domain containing 10)
- NABP2 (nucleic acid binding protein 2)
- BPGM (bisphosphoglycerate mutase)
- SUGCT (succinyl-CoA:glutarate-CoA transferase)
- GMIP (GEM interacting protein)
- PTPN13 (protein tyrosine phosphatase non-receptor type 13)
- KLHL26 (kelch like family member 26)
- ZNF574 (zinc finger protein 574)
- KLF7 (KLF transcription factor 7)
- LY6E (lymphocyte antigen 6 family member E)
- BSPRY (B-box and SPRY domain containing)
- SYNC (syncoilin, intermediate filament protein)
- SOAT1 (sterol O-acyltransferase 1)
- CCDC25 (coiled-coil domain containing 25)
- KIAA0513 (KIAA0513)
- RIGI (RNA sensor RIG-I)
- TRAPPC14 (trafficking protein particle complex subunit 14)
- BRIX1 (biogenesis of ribosomes BRX1)
- TCTN1 (tectonic family member 1)
- NUDT2 (nudix hydrolase 2)
- MAP1S (microtubule associated protein 1S)
- MX1 (MX dynamin like GTPase 1)
- ZNF426 (zinc finger protein 426)
- TMEM184C (transmembrane protein 184C)
- BIRC3 (baculoviral IAP repeat containing 3)
- ARMC6 (armadillo repeat containing 6)
- ARHGEF16 (Rho guanine nucleotide exchange factor 16)
- CDC42BPB (CDC42 binding protein kinase beta)
- STBD1 (starch binding domain 1)
- MYO1D (myosin ID)
- CUTC (cutC copper transporter)
- PARD6A (par-6 family cell polarity regulator alpha)
- SNIP1 (Smad nuclear interacting protein 1)
- CLSPN (claspin)
- DAAM1 (dishevelled associated activator of morphogenesis 1)
- P3H4 (prolyl 3-hydroxylase family member 4 (inactive))
- TMUB2 (transmembrane and ubiquitin like domain containing 2)
- HERC1 (HECT and RLD domain containing E3 ubiquitin protein ligase family member 1)
- ZNF302 (zinc finger protein 302)
- CCNE1 (cyclin E1)
- FBXO46 (F-box protein 46)
- ACOX2 (acyl-CoA oxidase 2)
- YJU2 (YJU2 splicing factor homolog)
- SMYD5 (SMYD family member 5)
- SERTAD3 (SERTA domain containing 3)
- SCAMP4 (secretory carrier membrane protein 4)
- RAB4B (RAB4B, member RAS oncogene family)
- SLC29A3 (solute carrier family 29 member 3)
- ICE2 (interactor of little elongation complex ELL subunit 2)
- CROT (carnitine O-octanoyltransferase)
- SPATA2L (spermatogenesis associated 2 like)
- ZMAT5 (zinc finger matrin-type 5)
- RPS17P5 (ribosomal protein S17 pseudogene 5)
- RGS20 (regulator of G protein signaling 20)
- PIGH (phosphatidylinositol glycan anchor biosynthesis class H)
- MXD3 (MAX dimerization protein 3)
- KBTBD4 (kelch repeat and BTB domain containing 4)
- NUDT1 (nudix hydrolase 1)
- TICAM1 (TIR domain containing adaptor molecule 1)
- HELZ (helicase with zinc finger)
- CRYL1 (crystallin lambda 1)
- PPL (periplakin)
- CPSF7 (cleavage and polyadenylation specific factor 7)
- CHKB (choline kinase beta)
- CYP1A1 (cytochrome P450 family 1 subfamily A member 1)
- PELI1 (pellino E3 ubiquitin protein ligase 1)
- SLC39A7 (solute carrier family 39 member 7)
- NR1D2 (nuclear receptor subfamily 1 group D member 2)
- CENPB (centromere protein B)
- HIVEP1 (HIVEP zinc finger 1)
- SMA4
- ITPKB (inositol-trisphosphate 3-kinase B)
- CFD (complement factor D)
- GSTZ1 (glutathione S-transferase zeta 1)
- CNNM4 (cyclin and CBS domain divalent metal cation transport mediator 4)
- CDIPT (CDP-diacylglycerol--inositol 3-phosphatidyltransferase)
- RAB33B (RAB33B, member RAS oncogene family)
- KIAA0894
- ZNF85 (zinc finger protein 85)
- ATP8B1 (ATPase phospholipid transporting 8B1)
- IL17RA (interleukin 17 receptor A)
- NR1H2 (nuclear receptor subfamily 1 group H member 2)
- PJA2 (praja ring finger ubiquitin ligase 2)
